F2R knockdown 96h HCC515
Homo sapiens, Enrichr library L1000 Kinase and GPCR Perturbations

Set type: genes differentially expressed after knockdown, knockout, mutation or overexpression of the named gene
Resource: https://clue.io/

Up-regulated or higher (300):
ABCA12 ABCC6 ABCD2 ACTR1A ADAM3A ADGRB3 ADGRL3 ADISSP AFDN AGBL3 AGFG2 AIFM1 AKR1C4 AMPD2 ANKLE2 AP4E1 ARR3 ASIC3 ATP13A2 ATP5PD ATPAF2 BBX BRSK2 C9orf40 CA5A
CADM4 CASP2 CBX7 CCDC121 CCDC28A CCDC57 CD40LG CDH7 CDKN1B CEACAM3 CEP131 CFAP410 CHRNB4 CITED1 CIZ1 CLOCK CNGB3 COX17 CRHR2 CSNK1G1 CST5 CTAGE1 CXXC1 CYB5R2 CYBC1
CYLC2 CYP3A43 CYTH3 DAPK1 DDX27 DELEC1 DHDDS DHX58 DLL3 DNAJB12 DNM3 DOCK5 DPY19L1P1 DRD3 DRD4 DSC2 DZIP1 EBF2 EDF1 EEF1AKMT2 EIF4H ELAVL2 ELK1 ELMO2 EMD
EML3 EPHA4 EPHB6 EPHX2 ERBB3 ESPN EXTL1 FAM182B FAM53B FDXR FKBPL FSCN2 GABRR2 GALR2 GART GDF15 GLRA1 GLRA3 GNL3LP1 GOLIM4 GPATCH3 GPR143 GPS1 GTF2F2 H2BC5
HCAR3 HCRTR1 HDAC6 HERC4 HHLA2 HNRNPD HRC HRH3 HSPB1 ID2 IFNB1 IGF2R IGH IL16 INTS12 ITGB1 ITSN1 IVNS1ABP KANSL1L KIF1A KIF25-AS1 KLK10 KMT2A KNL1 KRTAP4-7
LAG3 LARP7 LCE2B LDLRAD4 LGALS2 LIAS LOC100506935 LOC1720 LOC57399 LRIT1 LUC7L2 MAML1 MAN2A2 MAP2K5 MAPK14 MAPK8 MAPKAPK2 MARCKS MC3R MCPH1 MED20 MFSD6 MGRN1 MIA2 MIIP
MRGBP MRPL46 MRPS12 MRPS18B MXRA8 MYH15 NCLN NDST1 NIN NPM1 NR2F6 NTRK3 NXF3 OAZ1 OGA OPRL1 OR2F2 OR3A2 OR7E19P OXLD1 PAK1 PAPOLB PCBD1 PCDHA5 PCDHB12
PDE6C PDE6G PDE6H PDIA5 PDK4 PGP PHAF1 PHF1 PHKA1 PHLPP1 PIEZO1 PIGO PIK3R2 PIK3R3 PKM PLA2R1 PLP1 PLSCR3 PNPLA2 POU1F1 POU3F3 PPT2 PPY PQBP1 PRB3
PRDM10 PRMT2 PRPH2 PRR34 PTGDR PTPN12 PXN RAD21L1 RASA4 RASGRP1 RASSF9 RBL2 RBM26 REN RORA RPH3AL RPL26 RPS15 RPS23 RPS3 RPS8 RTF2 RWDD2A S1PR2 SDC1
SELL SEMA3B SEMA3D SGK2 SH3YL1 SHH SHMT1 SIGLEC1 SIK3 SIN3B SKIL SLC22A11 SLC30A10 SLC39A8 SLC7A11 SLIT1 SMG5 SMIM2 SOX14 SPON2 SPTLC2 SRSF1 SSNA1 STAG3L1 SULT2B1
SYNGR2 TADA3 TBC1D12 TBC1D8B TBX2 TEDAR TEX12 TEX261 THAP9 TLX1 TMCO6 TMEM208 TMEM258 TMEM39A TNFSF12 TNNT2 TPP2 TRADD TRAIP TRBC2 TRIP6 TRPM2 TTK TTTY2 TUBA8
U2AF1 ULK2 ULK4 UPK3A USH2A VAMP2 VASH2 VPS13C WDFY3 WDR6 YJU2B ZBP1 ZBTB20 ZBTB7C ZNF200 ZNF214 ZNF253 ZNF322P1 ZNF442 ZNF471 ZNF674 ZNF749 ZNF780B ZNF821 ZXDB

Down-regulated or lower (300):
FGD1, SLC25A42, PI4K2A, RAP1GAP2, MFSD11, CD36, IKZF3, PRPSAP2, OR2H1, NR6A1, HUNK, OR12D2, C21orf91, H4C7, RFXAP, CHRM4, DIP2A, FEV, EXD2, RRN3, TFDP3, PHLDA3, MUC8, GGA2, SLC9A5,
KCNAB3, PHTF1, URGCP, GTF2H4, CCR9, H3C1, HBBP1, PDE6D, SCAND2P, CDC14B, ATP2B3, INHA, R3HCC1L, TGFA, ALX4, UBE2L3, KCNE1, PLTP, DOC2B, APP, AVPR2, DPF3, PBX2, FGF23, ZNF410,
POM121L2, ZKSCAN8, GSK3B, MSX2, HNRNPAB, SLC6A2, DLC1, LOC440792, EDEM3, MLEC, CATR1, LRRN3, AOC2, MAGI1, ULBP1, H1-5, LINC01565, THBD, ID2B, CTDSP2, CLUHP3, ERC2-IT1, UCP1, OR2W1, TMEM238L,
NUP133, RAX, H2AC13, VPS26C, TEP1, NPC1L1, MYCNOS, POU3F4, TOX, PRLR, GUF1, CCL22, C2CD2L, SLC66A3, CCT5, LOC441601, UMPS, TPH1, H2BC11, SLC5A4, RANBP10, GDF5, LOC51145, ESPL1, TIGAR,
AKAP9, NEK1, NIF3L1, BLZF1, DDX1, TAAR3P, FLJ42627, CEPT1, CLCNKB, PAPPA2, ADRA2C, H6PD, DMRT1, CCDC144A, MBOAT7, GABRA3, NKX2-1, POLD1, GIPR, AKAP6, PHLPP2, DSCC1, NFATC2IP, CCDC186, SLC13A4,
OSTM1, TUB, PLCB2, OSBP2, PSME3IP1, CD44, SCN2B, PKDREJ, ADAMTS2, MVK, GPR52, TAF7, HAND1, RGS17, WNT3, PTBP2, HSP90B1, ACAP2, H4C8, PRR13, NEO1, GFI1B, TMCC2, TOP3A, MYL4,
SNHG20, CHRNB2, PLA2G3, RNF17, RHD, MC1R, TEX13B, TLE1, TGOLN2, RARS1, FOXA2, BTN2A3P, ZBTB33, NOL6, GCM2, PSPN, PIKFYVE, ZPR1P1, GPRIN2, PPM1F, ALK, DUSP3, POLR1G, PATZ1, CCDC7,
AFAP1, F2RL2, S1PR1, RAB3D, GMNN, ZFR, GPATCH8, NEUROD4, LHX6, DVL2, CPD, PGM5, CFAP298, SAMSN1, ZC2HC1C, UFSP2, TMEM131, LINC00574, SOX1, ADAMTSL2, B3GNT4, TBX1, LLPH, SS18, NGRN,
GTF3C3, TRMT13, CLCA2, SLC38A10, RAB35, SLC6A9, SLC24A3, ALDOA, RAD54L, ZNF721, PIK3C2G, PSG4, HAND2, FAIM, KLHDC2, PRKY, ACSL4, ACKR5, VPS45, HSPB6, TRGV5, POMGNT1, HSPA4, MAGEB4, NSL1,
PHKG2, RPS6, MTHFR, FAM184A, LMO2, BTRC, VAC14, LPCAT3, DTX3, PTTG2, XIAP, RAP2B, LRP1B, FLJ20712, TNNI2, ZBTB39, CDKL1, MAP3K10, HYDIN, RUNX1, KIF11, KIF25, EPB41, MCM6, PEX12,
AGPAT2, MGAT5, ELMO1, RGSL1, LOC100130741, TMBIM4, BCCIP, FRYL, OSBPL10, PCDHA2, AKAP13, KLRB1, RFX3, AMBRA1, HIPK1, ARNT, IL21R, MTNR1B, CACNA1F, VENTXP1, BTNL2, AANAT, RBBP9, CHMP5, LDLR,
MEPE, KCNC2, SEMA4F, KCNC4, AOC4P, NTNG1, RBBP6, PAQR4, ZIC4, NOX3, HS6ST1, HIVEP3, NRCAM, CTNNA2, BMP8A, CTF1, MOSPD3, KRT85, NKX2-5, NRDE2, TTR, ZBTB6, ANKRD6, QPCTL, GPR32
